Organism: Homo sapiens
Source: Enrichr library LINCS L1000 Chem Pert
Set type: genes differentially expressed after treatment with a drug or compound
Resource: https://clue.io/

Up-regulated or higher (190):
PTK2B, CLEC16A, HSPH1, CEP104, MPIG6B, RREB1, ADCYAP1, ESR1, PRC1, AGO2, CA4, RHOV, BSPRY, SYK, GNAT1, CAPZA2, EML3, CNPPD1, PKLR, PLIN3, ITGA6, PRCP, CENPC, DERA, ARHGEF3,
LARP7, EPS15, DYRK2, KATNA1, CFH, MIS18A, NOX4, CTNNA2, PPFIA4, COL11A2, CLCNKB, A4GALT, RBMS1, HEMK1, BMP7, CEACAM1, ZNF586, HOXB8, IQCH, TBC1D1, CALM3, BAZ2A, AASS, DVL1, ENTPD4,
HDAC6, RFC2, DSN1, RGS9, ITGA2B, HIC2, WNT7A, CD81, ALDH18A1, NPEPL1, PHGDH, ITGB5, RER1, IFT81, NRIP2, CD44, CLN3, ITGA10, JUN, ARHGAP35, HLF, MELK, NABP1, APOE, MBNL1,
ARID5B, IGSF9B, HIGD2A, MLNR, KIF18B, CCL25, CCND3, NOP14-AS1, HNF4G, ITGA5, ABCA2, ITPR3, ZFAND5, WASHC3, NPHS1, ATP5F1D, KDM5B, NPY, PMEPA1, SPACA9, DYNC1LI1, CRKL, OR10H2, C11orf71, C5,
ATP2B2, AKAP9, CD52, CAP1, PBX1, ISL1, CACNB2, RFX1, NREP, RPA1, DPM2, HNRNPA3, SLC19A4P, PGRMC1, SLC30A10, NR0B2, HSP90B1, CETN1, SUV39H1, CD93, ADRA1A, RPL18, WSB2, HSPG2, PKP3,
APPBP2, RABL6, PTMA, ICAM2, ADH5, ABCA1, ALDOB, EDEM3, DICER1, MCFD2, ZNF10, SOX11, KXD1, FOXC2, CLOCK, HIGD1B, POU3F1, MLN, AURKA, CYP46A1, HAVCR1, CDKN3, CAPRIN1, TNFAIP8, CDH15,
ENTPD6, LAP3, CARD8, FN1, IPO13, ATP5MJ, CYP51A1, DTNA, LIMCH1, LOXL1, EPB41L3, SLC35A1, WWC2, IFT22, ADIPOR1, CAT, C3AR1, DHRS7, PNMA2, UBE3B, NR0B1, RITA1, LYRM1, TAF4, DDX28,
XBP1, GPAA1, CEP170, MT1G, ANKRD17, AKAP8L, FKBP1A, DNAI2, SND1-IT1, MAGEB2, CDKN1C, BBX, LOXL2, ERGIC3, CCDC59

Down-regulated or lower (215):
ASS1, DEPP1, RBM6, DKC1, GRK3, MTERF3, CPNE1, ABCE1, SNTB2, ACOT9, ADM, SDHAF3, CROCC, DDO, CASP2, LINC01565, CLIC3, CRYAB, DEGS1, GPAA1, SEC61A2, DNM2, CYP2W1, CASP10, CD4,
CDK2, PGRMC1, ETS2, ACTN4, CCPG1, CCDC30, CDKN2D, CHRNG, CREM, FPGT, DCP1A, SMNDC1, ANXA2P3, AMH, SPTAN1, SOCS2, DOT1L, HACD3, CYP1A1, ARHGAP25, CACNA1S, AGGF1, GABPB1-IT1, FAM120C, TOR1AIP1,
ABHD5, PLEKHJ1, ART3, CAPNS1, HDLBP, AKT1, CETN3, CD86, GABRA4, CCR4, DGKA, SCARB1, SRC, MTFR1, ATP2A3, ATP5PF, FH, GABRP, MYL9, ALPG, ADO, ASB1, BACE2, TRAPPC6A, BMX,
ADAM5, DENR, SGF29, GZMK, AASDHPPT, PROS1, CD14, GABRR2, CYP2C9, BABAM2, BHMT2, CLUL1, ZNF862, CYP2A7P1, CYFIP2, GPRC5B, GLP1R, BID, RECK, NIBAN1, SATB1, IFRD2, RETREG2, HYDIN, CHST7,
INTS3, HNRNPL, CAMK2G, ELK1, AUH, ATF6, ADI1, PIGB, SCAND1, GPR161, CDK14, DHX29, KARS1, BAX, CPSF1, FGFR2, ANAPC5, HSD17B12, GAR1, GYS1, FLG, CASC3, GART, ASGR2, PUM2,
CRYZ, ZNF148, MAPKAPK2, RAB27A, GFRA3, FN3K, DENND4C, NRIP1, FOXK2, RXYLT1, TLE1, AURKA, EVA1B, GATA2, CCDC33, DDR2, EFCAB14, APOC4, ARNT2, CNOT4, DKK3, LINC00574, DDX3X, HGF, NFKB2,
CHD1, BRCA2, ARF1, GRB10, TRIB1, CISD1, ABCD1, JADE2, CSTF1, CACYBP, NUS1P3, USP14, ZNF83, DLK2, DSG2, EPOR, AKR1C1, FZD1, ZMYM2, DMPK, PIK3R3, CDR1, CLN3, ALDH4A1, CHIC2,
ASMT, FBXO11, DUSP3, NCK2, MPC1, PAK6, PTK2, CYP2A13, GRB14, CTNNA1, CYB5B, UFM1, ABHD6, HPN, PLCB3, CCL18, GUK1, CLXN, ATF7IP, H2BC8, MIR9-1HG, PSME2, CLEC1B, ATP6V0C, IFT122,
CHST3, CDV3, ZNF821, ACSL5, ABLIM1, LSR, ADAMTS6, CDC42, COPB2, FERMT2, CCDC40, F2RL1, BCAT1, ALDH6A1, HMGCR

Set: CPC006 VCAP 24H-curcumin-48.0
